Organism: Homo sapiens
Source: Enrichr library RNAseq Automatic GEO Signatures Human
Set type: genes differentially expressed between conditions of a GEO RNA-seq study

Up-regulated or higher (250):
ABCA2, ABLIM1, ACACA, ADAM15, ADCY7, ADISSP, AGFG2, AL513122.2, ANK1, ANKRD40, ANXA1, ARHGAP22, ARHGAP29, ARHGAP33, ARHGDIA, ARMCX7P, ARSJ, ATP2B4, BCAR1, BCAR3, BCL7C, BLCAP, BOK, C11orf68, C1orf21,
CALM1, CAMK1, CAMK2D, CAPG, CARD10, CARM1, CAV1, CBR3, CCDC22, CCDC85B, CCND1, CD9, CDC25B, CDC42EP1, CDC42EP2, CDC42EP4, CDKN2A, CENPB, CEP170B, CEP78, CH507-9B2.9, CHST15, CIC, CITED2, CKB,
CLIP2, CMSS1, CNIH3, CNKSR3, CNPPD1, CNTROB, COX20, CPA4, CPEB2, CREB3L1, CRYBG1, CSK, CSPG4, DCTPP1, DENND3, DPF3, DTNA, DYNC2I2, EGFR, EHBP1L1, EHD1, EHD2, EIF6, ELF4, EMP1,
EMP3, ENTPD6, EVA1B, FABP5P7, FAM53A, FIP1L1, FLII, FLNC, FOXC2, FOXL1, FRMD4A, GAS2L1, GATAD2A, GIPC1, GIT1, GJC1, GLIPR1, GLTP, GPC1, GPER1, GPR39, GPRIN1, GREM2, GRPR, GUK1,
HDAC7, HECW2, HIPK2, HMG20B, HSPB1, IGFBP6, INF2, IQSEC1, JUN, KIAA1549L, KIRREL3, KLF17, KLF6, KLHL36, KRT19, LASP1, LIMD1, LMNA, LOXL1, LPCAT4, MAD2L2, MAMLD1, MAN1A1, MAP1B, MAP2K2,
MAP4K4, MAPKAPK3, MARCHF4, MEAK7, MED16, MGARP, MICAL3, MICALL1, MTCL1, MYBL1, MYC, MYO10, MYO9B, NAV1, NBEAL2, NCS1, NDUFAF8, NDUFB7, NFASC, NIBAN2, NMT2, NOTCH1, NRM, NTAN1, NTNG1,
ORAI1, OSR1, PAK4, PAXX, PCNT, PEG10, PEMT, PEX10, PIEZO1, PIK3R2, PKN1, PLA2G15, PLCB3, PLCL2, PLEKHA2, PLIN3, PLXNA1, POLA2, POLR2L, PPP1R14B, PPP3CC, PRAG1, PRDM8, PREX1, PTGER4,
RAB11FIP5, RALGDS, RASSF1, RFX8, RHBDF1, RHOC, RHOG, RHPN2, RIN1, RIN3, RNH1, RP11-435I10.4, RP11-438J1.1, RPS6KA4, RTL5, RUBCN, S100A10, SDC1, SEMA3B, SEMA7A, SEPTIN9, SERTAD2, SH3BGRL3, SHANK1, SHANK2,
SHROOM3, SLC25A1, SLC2A4RG, SLC39A13, SLC75A1, SMG1P3, SMYD5, SNAI2, SNAPC2, SNX15, SORBS3, SOX12, SPC24, SPTBN5, SSBP4, STEAP3, STX1A, SUSD3, SYNE3, TAF1B, TBXA2R, TENT4A, TENT5C, THSD1, TICAM1,
TIPE1, TJP2, TMEM171, TNIP2, TRIM47, TRIM8, TSPAN4, TSPAN5, TSPO, TUBB2A, TUBB3, UACA, UGCG, USP5, VAV2, VIM, YWHAH, ZDHHC18, ZEB1, ZFP36, ZFP36L2, ZFYVE21, ZNF20, ZNF563, ZNF574

Down-regulated or lower (250):
KDM2A, GCLC, STK38L, NEO1, ZBTB21, IGFBP5, STOX2, IVNS1ABP, SH3BGRL2, HELQ, CCDC125, PMEPA1, ETV6, JAK3, DIO2, LATS2, B3GNT2, POLB, SLC44A3, RDH10, RBM14-RBM4, TBL1X, COL4A1, PRKCH, MFAP3,
CTTNBP2NL, BSCL2, BOC, TFPI2, DNAJC22, DNAI7, DIPK2A, SLC19A2, NDRG4, SH3PXD2B, SCARA5, GIPR, SPMIP4, LSAMP, GNG11, INO80C, ANTXR1, RASSF4, SPECC1, NCOA4, GPCPD1, MMP19, PDE4D, ADAM22, NREP,
RORA, SLC23A2, ITGA1, YPEL1, AIRE, RHOBTB1, IL11, CSGALNACT1, GUSBP2, EHD3, DYSF, RFTN2, N4BP2, KLC4, NUP160, PUS10, TSPAN6, ZNF326, KIF25, GK, COL7A1, NR1D1, CYRIA, SORBS2, TBC1D8B,
KCNJ15, ADGRA3, GTF2IRD2B, FBXO21, SIPA1L1, WDR27, TSPAN11, PDE4B, ITGB8, AP003419.11, NBL1, BET1, OSGIN2, MAP3K4, FOXF2, TSKU, GBGT1, ARL5A, HDAC4, RASSF2, GABARAPL1, THTPA, AKAP12, KDM7A, ADAMTS14,
SNHG33, JMJD1C, MFAP2, ARSB, SIK3, SNED1, MYL6B, WHRN, SP7, SPCS2P4, TRABD2A, ECH1, ZNF396, NR1D2, TMEM268, CSRP2, RFTN1, SEMA4G, COL5A3, TXNDC12, AL022067.1, DISP2, SLC16A1, SDC2, TGFB2,
ATG4C, NEBL, MICOS10-NBL1, RP11-500M8.7, AL109923.1, AKAP9, ZDHHC17, C11orf96, AL049829.1, TSLIG2, AZIN2, DNAJB9, ZBTB20, TMEM26, SINHCAF, SEMA4D, PIK3IP1, DOCK4, RNASEL, SRPX2, ISOC1, KLF9, EMID1, RP11-134F2.8, PINX1,
CNPY4, CMTM8, INTS10, TTC17, CACHD1, C21orf91, WBP1, TSPYL3, PLEKHA5, SLC25A15, ANKRD42, TMEM39A, DNMT3A, DHFR2, SKIL, ZNF627, CADM1, CCDC13, SPICE1, MAML3, SPTSSA, ADAMTS9, RNF150, RCAN1, FKRP,
RNF217, CMTM4, SLC29A3, TMEM184C, ZHX2, CAPZB, PDE7B, DAAM2, SGK1, TSGA10, BAG1, ARL15, ATP6V1G1, CNOT10, TMEM86A, AC006987.4, YIPF6, OSBPL9, ZBED1, ALDH6A1, NR1H3, ITGB3, PRR5L, DGKI, VMP1,
TGIF1, ADAMTS12, RP11-298I3.5, LAMB1, PLXDC2, ACACB, PSD3, HR, SV2A, BAMBI, RNF152, DBP, RGL1, CDR2, EFCAB6, VPS8, COL4A2, HMCN1, OSBPL10, ETFRF1, OSMR, RGS18, ALDH2, SPRY3, PBXIP1,
CD200, UCN2, RASGRP3, STC1, IFT70A, PLOD2, PALM2AKAP2, TRIB2, LMCD1, FOXN3, RP11-163O19.8, ZRANB1, INKA2, ZNF423, CH507-9B2.1, COL3A1, POLR2M, BCL11A, ACVR1, PER3, LIMS1, GALNT1, ARHGEF19, GLT8D2, SAT1

Gene list: Differential Jagged1 Dental Pulp GSE94989 2
Study: GSE94989
